Set: BRD-K18077898
Species: Homo sapiens
Database: Harmonizome dataset LINCS L1000 CMAP Chemical Perturbation Consensus Signatures
Set type: small molecule perturbation
Association: gene-small molecule associations by differential expression of gene following small molecule perturbation
Measurement: gene expression by L1000 assay

Increased expression (289):
PAFAH1B1, EMILIN1, CYP3A4, SLC2A2, F12, F9, MTTP, FKBP14, SERPING1, RPS15A, SULT2A1, APOC3, CYP2D7, MASP2, SERPINC1, F2, COL5A1, CPN2, COL3A1, CYP2C8, CFHR5, NR1I3, APCS, C8A, CDO1,
SLC27A5, AGXT, COL16A1, COL1A2, NID1, CYP7A1, FGF7, ADAMTS2, SIRT4, CCN4, HAO1, MAT1A, SHISAL1, GADD45A, CYP2C9, ASGR1, FGB, UGT2B4, AHSG, TDO2, TTR, VTN, ARHGAP35, EDNRA, LUM,
WASL, APOB, APOA2, SERPINA10, DHRS1, IL26, COL6A2, SLC22A1, AQP9, NCOA3, SLC10A1, BAAT, SMTN, CCL16, AKR1D1, EHHADH, LIPC, COL1A1, AKR1C4, HPR, F11, ADH1A, LTA, GCKR, RBFOX2,
ABCG5, C11orf24, CFHR4, MMP13, THPO, NRG1, SPP2, C8B, CFHR2, MBL2, ITIH3, SLC38A4, IGFBP1, CDH11, RGS3, ORM1, C9, F13B, HSD11B1, LRP6, BMP1, F5, H2BC5, TRPC4, DCN,
SLC34A1, SLC36A1, SVIL, HOXA1, CHRD, VPS72, TRIM58, PPFIA1, PON1, HSD17B6, TSPAN2, SERPIND1, THY1, SMYD3, PRRC1, RALA, FABP1, POGLUT2, MSL1, RGS14, UFSP2, IRF9, A1CF, KNG1, ESF1,
CYP4F3, TM4SF20, HPX, TXNL4B, ALAS1, C6, NLGN4X, AFM, SLC22A7, GCGR, SOX15, SNAI2, ARG1, GREM2, NR0B1, ELOVL6, PRKAB2, AMBP, CYP1A2, MLXIPL, ELAC2, NR0B2, APOF, PROC, F7,
LAMB1, RPS15, PENK, GNPDA1, GYPE, GYS2, NHERF2, APOA1, PRMT2IP, PRRX2, C2, SMG1, DUSP2, KCNH2, MAN1A1, ARHGAP6, VPS51, JAG1, WNT5A, SLC30A10, HLX, MFN2, PLG, UBE3C, ADAM12,
DRD1, C1GALT1, EGFL7, ITIH1, PKD1, HAMP, SOX13, OGDHL, STIM1, LECT2, NABP1, CYP2E1, CYP2A6, SAA4, COL6A1, B4GALT5, VGLL3, RARA, ADH1C, MAP9, CTSF, SLCO1B1, MN1, LRRC32, TNFAIP6,
HNF4A, N4BP1, COL2A1, CYP3A7, CEP104, OSR2, RGN, SLCO1B3, PDGFRB, SERPINA4, ENC1, CPB2, PEX14, SSBP2, FAM8A1, IGHMBP2, TSPAN5, CLCA2, GPX7, PCOLCE, CLIP3, IDH3B, SLC43A1, PIPOX, MAPK6,
GRK6, LGALS8, RDH5, TM4SF4, CDYL, GPR162, BHMT2, GRK5, SLC43A3, SEMG2, OTC, ECM2, SUCLG1, SULF1, RPS3A, VPS54, OLFML1, CRMP1, ACTL6A, BGN, ITGA1, TOX3, WNT2B, DMRT1, LPA,
F10, ANGPTL3, MEST, CCS, RDH16, PDZRN3, USP16, ARL4D, DDX1, ADA, PI4KB, CXCL6, COL5A2, DOK4, KRT24, UPF1, CDC34, RAB23, VNN1, PTGFR, MCF2L2, PMP22, SREK1IP1, CETN3, TRIB3,
EPYC, RBM42, HGD, TENM1, NR1I2, GRB7, KLC1, MUC6, ADAM2, LTBP1, CD248, PPARA, CAMKK2, MMP2

Decreased expression (247):
MGST2, RNASET2, ZBTB24, TYRP1, RPL23AP32, OCA2, SYK, FRMD4A, NAAA, ADCYAP1R1, GPR143, LONRF3, FIG4, SYNGR2, CCDC7, BTG2-DT, ACSF2, SNX29, CADM3-AS1, SLC16A6, PCDHB1, PTPRB, EMP2, CCT5, ALDH3B2,
TSPY1, SFMBT1, DCLK2, CD1A, RNF186, TSPYL1, YWHAB, CD207, VAMP8, ACSBG1, TTC39A, ARAP2, OR1D2, RNASE6, CD1C, SLC68A1, TMLHE, SEMA6D, ZBTB44, FBXW10B, SCAF4, AGMAT, LY86, TMEM243, ADAT1,
HLA-DPA1, BTBD18, ADORA3, ALOX15B, RANBP17, MAP2K6, KYNU, NPHS1, CD86, CDKL2, ALDH5A1, ADAP2, CLN3, PNPLA4, TYR, SLC4A4, TEX13B, SLC45A2, REXO5, ANOS1, HLA-DQA1, NPY6RP, FGF1, B3GNT4, OR1A1,
NUTF2, HLA-DMA, RACK1, TNFRSF11A, GPR32, SIDT1, LINC01565, PMP2, MS4A6A, PLGRKT, PPT1, RBM47, POM121L2, YY1, CD209, HLA-DQB2, FCGBP, CRYBB3, APRT, VDAC1, HLA-DRB6, MPPE1, CLEC4A, SULT2B1, R3HCC1L,
PAFAH2, AP3B2, SLC29A3, LINC03124, GRK4, CASR, MAN2B2, LETM1, RPL3L, SNF8, TP53TG1, PRAMEF11, ACSM1, HLA-DRA, ASTN1, POP5, MSRA, SCTR, PCNX2, ATM, MTCL2, COX5B, MYBPC1, SLC66A1, CHST5,
TTC21B, DCLRE1C, SIGLEC7, BANK1, RRH, SPINK5, RASGRF1, ATP2C2, SCAND2P, LAS1L, GRIA4, TSPO, CCKBR, CER1, WIF1, NRXN1, SLC22A6, SLURP1, ATP5MC2, PHAF1, H3-3B, SLC30A9, ADAM20, FEV, MCPH1,
TTC22, DAB2, CSF1R, KLHL29, RPS29, WNT8B, TPSG1, BPY2, PEX7, LAIR2, REPS1, FTO, SERHL2, ZNF557, RPL4, NR3C2, SLC5A7, FCER1A, PRKG2, OR1F2P, SMPD2, PLA2G6, SLC5A4, NOX1, MTNR1A,
RPL31, CFAP44, ABCG4, CD1B, ABCA4, CASQ1, SEMA3G, ZNF93, TRHR, BDNF, POGLUT1, LUZP2, PRPF4, NME1, POLA1, NOS1AP, TDP1, PSME3IP1, NUDT13, KCNMB3, FBXW4P1, BTNL2, IRF5, CAPN3, LAMA1,
ADGRA3, NXPE4, MAOA, SMS, WWC1, CASP5, MED31, RPL12, DHRS12, SLC22A14, TRAPPC2L, RBBP4, ALPK3, CAMK1, INO80D, CBFB, H4C1, GPR52, CYFIP1, SHC3, ARHGAP15, NOCT, ARHGEF10, OR7C2, TECR,
CUBN, COPG1, KIF13A, SLCO1C1, LILRB4, SDHA, MPV17, RPS14P3, TMEM62, CIITA, CTPS2, PPCS, SYN1, SGPP1, LIMK1, CYP2J2, TBX10, POMT1, GDPD3, WNT7A, ADPRH, RNF185
